# Striatum Protein Module pM27 (White) PMID26900923

Organism: Mus musculus
Source: Enrichr library HDSigDB Mouse 2021
Set type: gene signatures collected for Huntington's disease research
Resource: https://www.hdinhd.org/

Genes (65):
Ppp2r5b, Camsap2, Efr3a, Spock3, Lrrtm1, Dnajc30, Mat2b, Trim9, Ttc39b, Rap1gap2, Rb1cc1, Ptpn11, Pclo, Add2, Sucla2, Syne1, Rcan1, Dnajc19, Tom1l1, Vps45, Nsd1, Cyrib, Gatad2b, Mpv17, Thumpd1,
Crip2, Ctss, Aspa, Enpp5, Brsk2, Grip1, Gpc5, Fads1, Ccar1, Prex2, Rplp2-ps1, Map3k5, Hax1, Lnpk, Ppp1r7, Sf3a2, Cacna1a, Gde1, Macroh2a1, Sntb2, Cops2, Rhot2, Tbc1d15, Sumo1, Chd5,
Strn3, Tbr1, Dagla, Sgta, Plekhm2, Pgam5, Prkcg, Mcub, Ppp2r5d, Hace1, Nedd4l, Ptpre, Tbl1x, Scrn1, Mib1

Study: PMID:26900923
